Organism: Homo sapiens
Source: Enrichr library L1000 Kinase and GPCR Perturbations
Set type: genes differentially expressed after knockdown, knockout, mutation or overexpression of the named gene
Resource: https://clue.io/

Up-regulated or higher (300):
ABCD1, ABO, ABT1, ACAD10, ACKR5, ADAM18, AKAP4, AKAP5, AKIP1, ALDOAP2, ALKBH4, AMELY, ANKRD26, ANKRD53, APEX1, APEX2, ARHGAP45, ARSD, ATOH1, ATP2B3, ATPAF2, AVPR1A, AVPR2, BCAP29, BMP10,
BNIP1, C12orf43, C1orf159, C22orf31, CACNB2, CACTIN, CADM3, CAMKMT, CASS4, CCL24, CCL25, CCT8L2, CD6, CDK5R2, CDYL, CHAC1, CHTOP, CLEC4M, CLP1, COIL, COLEC10, COLQ, COQ3, COQ6, CREBBP,
CRKL, CYLC1, DARS2, DCAF13, DDX28, DHODH, DHX34, DHX35, DKFZP434C153, DLX4, DLX6, DNAJC11, DNAJC28, DNTTIP2, DPH5, DRD1, DTWD1, EAPP, EEF1A1, EFR3B, ELL, ELP4, ENTPD7, EPHA1, ESS2,
EXOG, FAIM2, FBXW4P1, FCMR, FETUB, FFAR3, FGF23, FLT3LG, FOS, FOXN2, FRMPD4, FZD9, FZR1, GATA2, GDF5, GEMIN8, GIT2, GLP1R, GNAO1, GPD2, GPR32, GPR68, GPSM3, GRIN2C, GRK2,
GSK3A, GUCA1A, HAND1, HEMK2, HES2, HOXA6, HOXB3, HOXC8, HTR1E, HTR4, HTR5A, HTR7, HTR7P1, IAPP, ICE2, IFT140, IGHA1, INTS14, IPO8, ISG20L2, KCNA4, KCNC3, KCNG1, KCNIP2, KCNJ13,
KCNK1, KCTD13, KLK15, LAIR1, LAMA1, LAMB4, LCT, LILRB5, LIMD1, LIN7C, LOC100130741, LOC100506571, LOC100508797, LOC57399, LPAL2, LY6G5C, MAP7, MAP7D3, MAPK4, MAPKAPK5-AS1, MAPRE3, METTL16, MKS1, MMP25, MR1,
MRM3, MRPL16, MRPL19, MRPS22, MYCNOS, MYF5, MYL10, MYNN, NCDN, NCLN, NDUFAF4, NECTIN1, NEURL1, NOL12, NOP16, NR2C2, NR2E3, NTRK1, NUFIP1, OPRL1, OR2H2, ORC5, P2RX3, PCDHA2, PCDHA5,
PCGF1, PDE1C, PDIA2, PDX1, PEX7, PIAS4, PISD, PLAAT2, PNMA3, POU6F2, PPIE, PRAMEF11, PRELID3B, PRP4K, PSMD10, RAB35, RAB3A, RAD51B, RAE1, RANBP3, RASA3, RASGRP2, RBM19, RBM22, RBM48,
RCE1, REG1CP, RELA, REM1, RGR, RHO, RNLS, RPL18, RPL23A, RPL7A, RPS15, RPS24, RPS6KA6, RPUSD2, RRP15, RTF1, RUNX1, SART3, SCN2B, SETD2, SETDB1, SFRP5, SFSWAP, SIKE1, SLC12A9,
SLC18A1, SLC25A22, SLC5A7, SLC7A2, SMIM8, SMNDC1, SNTG2, SP4, SPATA31C2, SPI1, SPRYD7, SRCAP, SRD5A3, SRPK3, SRRT, SSX7, ST7, ST7L, ST8SIA3, SUPT7L, SYPL1, SYT2, SYT5, TACR1, TAF6L,
TECTA, TEDAR, TEX13A, TEX13B, TEX28, THAP1, TMLHE, TNP2, TOP3B, TRIM23, TRIM46, TRMO, TRMT61A, TTC4, TUBA8, TUBGCP5, TYW2, U2AF2, UBE2L3, UBE3A, UBIAD1, UNC13A, UNC5C, UPK2, URB1,
UTP25, VAV2, VN1R1, VPS53, VRK3, WASHC5, WDR74, WSCD2, ZBTB7B, ZCCHC4, ZFYVE21, ZKSCAN4, ZKSCAN5, ZMYM6, ZNF280B, ZNF286A, ZNF3, ZNF322P1, ZNF35, ZNF480, ZNF576, ZNF609, ZNF696, ZNF706, ZXDB

Down-regulated or lower (300):
ACOXL, ACTG1, AFF2, AGO1, AKAP3, AKIRIN2-AS1, ALX3, ANKMY1, ANKRD1, ARHGEF12, ARHGEF15, ASIC4, ASIP, ATG13, AZGP1P1, BAIAP2L2, BEAN1, BLOC1S1, BMP8A, BRD7P3, C6orf47, CACNA1G, CAPN10, CASR, CCDC57,
CCDC70, CCDC82, CCHCR1, CDH20, CDKN2D, CEP131, CFAP44, CGGBP1, CHRD, CHRNB2, CHRNE, COL19A1, COQ8B, CPLANE2, CRACDL, CRYBB2P1, CSF2, CT62, CYP3A43, DALRD3, DAPP1, DCAF1, DDR1-DT, DENND2A, DENND4C,
DIAPH3, DLGAP1, DMRT1, DNAH3, DPY19L1P1, DPYSL2, DRD3, DRD4, DYM, ECE1, EDA, ELK4, EPHA5, EPM2A, ERN2, ETFB, EVI5, EXOC6B, FAM106A, FAM120A, FAM120C, FAM184A, FAM224A, FAM66D, FAM90A1,
FBXL8, FBXO11, FGF18, FHIP2B, FHL3, FOXD2, FRAS1, FYCO1, GCKR, GDF15, GFRA3, GIP, GJC2, GNAT1, GNAT3, GNRH1, GOLGA1, GOLGA2, GOLGA6A, GP6, GPR107, GPR135, GPR31, GPR45, GRIA3,
GRM7, GRTP1, GUCY2D, GUCY2F, H2AC15, H3-4, H3C1, H4C1, H6PD, HABP4, HECW1, HERC3, HIC1, HNF1A, HS3ST3B1, HSD17B14, HSD17B3, HTN1, HTR1A, HTT, HYDIN, IDH1, IFNA21, IFNA6, IFNA7,
IFNB1, IFT25, INSL6, ITSN1, KCNC2, KCNV2, KIAA1661, KIF24, KLHL22, KLHL25, KLHL28, KLK13, KLRA1P, KRT33B, KRT36, KRT38, KRT84, KRTAP5-9, KSR1, LIM2, LINC00474, LINC01711, LINC03124, LOC155060, LOC440434,
LOC644450, LOC647070, LOC730227, LRP1B, LRRC75B, LY6G6E, MAP2K5, MAP3K12, MAPK1IP1L, MAST2, MBL1P, MC1R, MCF2, MCF2L2, MED8, MGAT5, MGC13053, MMP27, MON1B, MON2, MROH9, MTNR1B, MYH15, MYO7B, MZT2B,
NAGLU, NKIRAS2, NLGN4Y, NPAP1, NPC1, NPFFR1, NPHP1, NRL, NT5C2, NT5M, NUDT18, OCLM, OGG1, OR10H2, OR1E1, OR2S2, OR7A10, OR7C1, OR7E24, PAX1, PAX2, PCDH11Y, PCDHGA8, PCDHGB5, PCNA,
PCSK5, PCSK7, PDE4C, PFN1, PHLDB1, PIDD1, PIN1P1, PITPNM3, PIWIL1, PLA2G2E, PLIN2, POMT2, POU6F1, PPP1R3A, PPY2P, PRDM11, PRKAA2, PRKAR2A, PRKN, PRLH, PSG1, PTGER1, QPCTL, R3HDM1, RASSF7,
RB1, RBFA, RFX3, RGS12, RGSL1, RNF31, RPL13P5, RPL23AP32, RPL34, RPS13, RUNX2, RXFP3, SBSPON, SCIN, SCTR, SDHB, SGSM2, SH3BP2, SH3PXD2A, SHH, SIRT6, SLC16A5, SLC25A16, SLC25A42, SLC2A4,
SLC7A5, SLIT1, SMAD9, SMG6, SMIM14, SMIM2, SNTB2, SNX29P2, SPAM1, SPN, STIM1, SURF1, SYT12, SZT2, TBL1Y, TBR1, TCP10L3, TENM4, THOC5, TIMELESS, TMCO1, TMEM143, TNK2, TNKS, TNR,
TPT1, TPT1P8, TRIB3, TRPC3, TRPM8, TRPV5, TTC21B, TTLL3, TTLL5, UCP3, USP2, USP22, UTY, VEGFB, VWA7, WNT2B, XCR1, ZFR2, ZIC4, ZMYM4, ZNF205-AS1, ZNF484, ZNF672, ZNF821, ZZEF1

Gene list: MAST2 knockdown 96h HEPG2
